# BC-15-BY15_10uM

Organism: Homo sapiens
Source: Harmonizome dataset NIBR DRUG-seq U2OS MoA Box Gene Expression Profiles
Set type: drug perturbation
Association: gene-drug perturbation associations by differential expression of gene following drug perturbation
Measurement: gene expression by RNA-seq

Dose=10uM (Novartis)

Increased expression (56):
GAPDH, RPL35, FAU, CSNK2B, FTL, RPL28, SSR4, C19orf33, RPL37, RPL18A, RPLP2, ROMO1, NAXE, RPS5, BLVRB, UBA52, S100A9, NDUFB7, MRPL13, RPS15, UPP1, NDUFB11, MT2A, LGALS1, APRT,
RPS2, TMSB10, RPL10A, HSPB1, NDUFA11, EIF4EBP1, TNNT1, GSTP1, CRYAB, MT1E, ELOB, RPL13A, RPS18, PHPT1, KRT17, RPSA, C12orf57, ATF4, ECI1, RPL8, RPL37A, GPX4, COX5B, COX6B1, S100A11,
EEF1D, RPS15A, BLOC1S1, NOSIP, SLC3A2, RPL15

Decreased expression (5):
DHRS2, VPS72, LRPAP1, DNAJC5, MCM3
